Organism: Homo sapiens
Source: Harmonizome dataset CM4AI KOLF21J CRISPRi Gene Perturbation Atlas
Set type: gene perturbation
Association: gene-gene perturbation associations by differential expression of gene A following perturbation of gene B
Measurement: gene expression by RNA-seq

Increased expression (234):
FGF22, CD160, UGT1A8, PCDHB6, SLC25A41, CXorf65, GSTM5, GJB3, UCP1, DSG3, PRELP, TMEM176B, PLIN1, RNF215, SLC6A3, SLC5A7, ROBO4, SIGLECL1, OR5B12, SCN2B, SERPINA11, HEATR9, ARHGAP32, CD300LB, SPDYE11,
S100A5, LRRC66, HBZ, TAS2R10, PRDM16, CYP27B1, OIT3, SLC22A6, PDE4DIP, CRX, RGPD4, TYRP1, SIGLEC1, UCN2, GABRA4, GPR22, FLI1, TPSD1, BSX, OR2AJ1, STEAP4, CHADL, LOC124905976, KRT83, ATG5,
ABCA8, MS4A5, MROH5, DYNAP, IL16, GPR85, ABHD15, RHCG, SIM1, CLDN16, OR9H1, DEFB109B, H4C12, TEX55, CCDC187, GUCY1A1, SLC7A13, YPEL4, YIPF7, IL1R1, VCX3A, FPR2, TBX22, ZNF99, TSSK4,
CFHR3, GJA9, GJA3, KRTAP10-11, TMPRSS11F, LOC390937, LIPC, OAS3, RGS21, CLDN22, PRR4, APOBEC1, TLR6, C10orf67, OR7C1, PTGDR2, PRB4, HTR6, ECM1, CPSF4L, KLF4, SLC7A9, NIPAL4, PSKH2, APBB1IP,
CCL15, IL19, COMP, S100A14, FATE1, EFCAB9, CALML6, PRSS57, FIGLA, CYBB, CMTM5, DYTN, MBOAT4, BRDT, OR56A3, ANKS4B, KLK2, HK3, CCNI2, CSF1R, LY6G6D, C1orf105, KCNA5, IL21, GJC2,
GOLGA8N, LRRC26, QRFP, SLC38A5, NCR3, SLCO2B1, FGB, ITGB3, GSTA1, LY9, PRH2, SDS, SLC6A20, UBXN10, CFI, GALNT5, SMCO1, POTEE, PODN, NPAS4, GCM1, GAD1, TPH1, LRRC38, RHOJ,
PSMA8, EIF3CL, R3HDML, CD34, NLRP8, GH1, RP1, RNASE6, IDH3B, SUN3, ACKR2, NR4A3, VTCN1, SGCG, PAGE2B, RIMOC1, GNG11, ZNF514, OPRM1, IGF1, CHD7, PARD6B, PPARG, MESP2, SCRT2,
FSD1L, GADD45B, BUB1B-PAK6, BAAT, TMEM139, EHD1, DDX5, TRIO, UPB1, DERA, KCNF1, SP3, PPHLN1, AIFM3, SLC35A2, MX1, GPSM2, TCEA2, NEURL1, DHFR2, ISG20L2, RABEP2, DPYSL5, GSPT1, VPS45,
GNB5, SNX19, ZBTB49, PRRX2, AHNAK2, RANBP2, KLF15, PEX14, SMIM30, LINGO1, OVOL2, NCR3LG1, ZNHIT3, METTL26, INSYN2B, CCDC191, CSMD1, UNC119, MN1, SLC7A10, RAB43, KMT2D, RPS6KA3, ISCU, ADA,
DRAM1, SPTLC1, DVL2, CDON, SORBS3, UGT3A2, HAUS3, CTNNA2, HTRA1

Decreased expression (109):
OR2A7, DOHH, MYOZ3, KIFAP3, SLC47A1, RFPL2, RCSD1, FCGBP, DPY19L2, GOLGA6L9, LSMEM2, GARIN2, TMEM221, UBIAD1, FAM153A, NKD2, NAT16, NOS2, GH2, PRRX1, BBS5, PLCZ1, TMPRSS4, NT5E, GDA,
GGACT, GFRA3, S100G, BRINP2, DRP2, FAM24B, GNAT2, GATA6, STRIT1, NFATC4, MSMP, CFAP141, IFI35, CBLIF, IDI2, SLC17A6, GPR68, WFDC6, ELFN2, PKHD1L1, DNAH6, PCYOX1, ZNF396, ALK, MRPS35,
EME2, SEMA4A, GIT1, BEX1, NCS1, CFAP58, NPM2, GJB7, POU2AF3, HFE, USP2, FAM156A, GPR34, ERO1B, PGK1, BRD3, NFKB1, SMCO2, SATL1, NPIPB11, PNMA1, LRRC37A3, ZBTB35, OLFML3, GATD1,
UBE2E1, PHGDH, PALS2, TTLL1, LAS1L, TRIL, SPRING1, C3orf62, ERVK3-1, EDNRB, TBCC, UBE2N, BET1, PTPRS, MTHFD1, PLAUR, ZEB1, SRRM3, MRPL14, DHRS1, CCZ1, UBE3C, PHLDA2, ZC3H14, IL17RB,
MED17, NR4A1, DACT2, UTP25, SLC41A2, NDUFS4, TPD52L2, EPM2A, DCDC1

Gene list: PRKCG
protein kinase C, gamma. Protein kinase C (PKC) is a family of serine- and threonine-specific protein kinases that can be activated by calcium and second messenger diacylglycerol. PKC family members phosphorylate a wide variety of protein targets and are known to be involved in diverse cellular signaling pathways. PKC also serve as major receptors for phorbol esters, a class of tumor promoters. Each member of the PKC family has a specific expression profile and is believed to play distinct roles in cells. The protein encoded by this gene is one of the PKC family members. This protein kinase is expressed solely in the brain and spinal cord and its localization is restricted to neurons. It has been demonstrated that several neuronal functions, including long term potentiation (LTP) and long term depression (LTD), specifically require this kinase. Knockout studies in mice also suggest that this kinase may be involved in neuropathic pain development. Defects in this protein have been associated with neurodegenerative disorder spinocerebellar ataxia-14 (SCA14). [provided by RefSeq, Jul 2008] (NCBI Entrez Gene Database, 5582)
